Set: LJP006 HA1E 24H-AZD-7762-10
Species: Homo sapiens
Database: Enrichr library LINCS L1000 Chem Pert
Set type: genes differentially expressed after treatment with a drug or compound
Resource: https://clue.io/

Up-regulated or higher (179):
A2M, ACAT2, ACKR3, ADA2, ADAMDEC1, ADCY1, ADH1B, ADIPOQ, ADIRF, AIF1, AKR1C3, ANGPT1, ANGPTL2, AOC1, AQP1, AREG, ARHGAP25, ARHGAP32, ARHGEF9, ARL4C, ASPN, ATP2A3, AZGP1, BCL11A, BLNK,
CA2, CAMK2N1, CCL5, CCL8, CCNA1, CD200, CD74, CD83, CD93, CDC50B, CEBPD, CEP70, CES2, CFD, CHI3L1, CHST1, CILP, CLEC10A, CLMN, COL10A1, COL1A2, COL3A1, COL9A2, COLEC12, CPE,
CRYBG1, CSTA, CTNND1, CXADR, CXCL10, CXCL9, CXCR4, DKK3, DTX4, EGFL6, EIF5A, ENPP2, EPAS1, EXPH5, FABP4, FCGBP, FEZ1, FGL2, FHL1, FLT1, FRY, FTH1, FXYD3, GATA3, GLUL,
GNA15, GPNMB, GSDMB, H1-2, H2BC21, H2BC5, HLA-DOB, HLA-DQA1, HMGA1, HSD11B1, HSD17B2, HSD17B6, HTRA1, IDO1, IGL, IGSF6, IL1B, IL7, ITGA8, ITM2A, KCNJ2, KCNMA1, KCTD14, KRT19, LGALS4,
LMO3, LYN, LYZ, MAOA, MECOM, MEIS2, MFAP5, MMP9, MN1, MS4A4A, MSMB, MXRA5, NR4A2, NT5E, PARM1, PCK1, PCP4, PECAM1, PEG3, PITPNC1, PLPPR4, PLVAP, PNMA8A, PON3, PRKAR2B,
PROM1, PRR15L, PTGER4, PTGS1, RARRES2, RCAN2, RGCC, RGS16, RGS2, RGS5, RNASE6, RNF128, RPS6KA2, RTN1, S100A8, SCNN1A, SERPINA1, SERPINF1, SERPING1, SHB, SLC14A1, SLC6A8, SNX13, SOX11, SPARCL1,
SPDEF, SPON1, SPRED2, SPRY1, SSPN, ST18, ST6GALNAC2, STON1, SULF1, SUPV3L1, TF, TFAP2A, TLN2, TMEM158, TMEM35A, TMT1A, TOX, TPSAB1, TPSB2, TRD, TRIL, TRIM2, TWIST1, VSNL1, VWA5A,
WFDC1, ZNF331, ZNF423, ZNF91

Down-regulated or lower (61):
RPL38 TCN1 ACOT9 RPS11 HSPA8 SEPTIN11 NR3C1 EMP3 CXCL5 GLIPR1 SERPINE1 KRT10 WDR1 CDC42 PRDX1 DKK1 PLOD2 RPL27A SLC7A1 IL6ST CDH2 FKBP11 EIF5A MAGEA3 RPS27L
MAGEA6 TM4SF1 ATP1A1 VDAC1 LOX TXNDC9 LBR UAP1 SUB1 UGCG CYP1B1 MARCKS TGFBR2 NFATC3 SSR1 TGFBI BIN1 BNIP3 KDELR2 LAPTM4B CD59 TBC1D4 SOAT1 ANXA5 CYTH1
PRDX4 SLC39A14 TUBB6 BST2 ALCAM MET LAMC1 HOXC6 PDGFC GGH ENO1
